Gene set: TP53
Species: Homo sapiens
Database: Harmonizome dataset LINCS L1000 CMAP CRISPR Knockout Consensus Signatures
Description: tumor protein p53. This gene encodes a tumor suppressor protein containing transcriptional activation, DNA binding, and oligomerization domains. The encoded protein responds to diverse cellular stresses to regulate expression of target genes, thereby inducing cell cycle arrest, apoptosis, senescence, DNA repair, or changes in metabolism. Mutations in this gene are associated with a variety of human cancers, including hereditary cancers such as Li-Fraumeni syndrome. Alternative splicing of this gene and the use of alternate promoters result in multiple transcript variants and isoforms. Additional isoforms have also been shown to result from the use of alternate translation initiation codons (PMIDs: 12032546, 20937277). [provided by RefSeq, Feb 2013] (NCBI Entrez Gene Database, 7157)
Link: https://ncbi.nlm.nih.gov/gene/7157
Set type: gene perturbation
Association: gene-gene associations by differential expression of gene A following perturbation of gene B
Measurement: gene expression by L1000 assay

Increased expression (250):
LTF CHI3L1 BAMBI LAMP3 FABP5 BCAT1 POLE2 CHEK1 MMP8 NIBAN1 TACSTD2 CSTA ATG5 CEACAM8 TMSB15A PTPRZ1 S100A8 TTK PLK1 MS4A3 DEFA4 MAFB CSRP2 POLE3 ELANE
S100A9 DCK CA2 PODXL TPM4 FBXO11 CCNA2 FABP7 CKS1B IPO7 AK4 NKX2-1 ATAD2 NUSAP1 DNTT MCM10 CHI3L2 MAD2L1 SLPI TPX2 HACD3 NIP7 ARID4A NRN1 HMGCS1
DLGAP5 CHAC1 AQP4 CSRP3 DNAJC9 ANO1 KIF23 BPI UBE2C FIRRM RFC5 MED6 PBK MYB CD59 ANXA3 CDC6 PLP1 MRPS16 RPA3 CRIPT EPHA4 ERCC4 SKA1 GLUL
CEBPG SLC31A1 XPO7 ME1 NR1D2 TEX30 ARG1 SPC25 SET PTBP3 PNO1 MNAT1 UAP1 RPA2 IGLL1 CDC25A NUDT15 RFC3 AQP9 CCNB2 BEX1 CDKN3 RPRD1A GINS1 RRM2
PPID RAD51AP1 TNFSF10 DLEU1 NUDT4 MCM6 HSPA14 DOP1B DOK5 HSPD1 TNFSF13B PSPH PRTN3 THAP1 DSCC1 MKI67 KRT15 CEP55 RNASE2 KHDRBS3 OBI1 SINHCAF RBM48 WDHD1 KIF11
CENPU YEATS4 SHCBP1 PTHLH DHRS9 TAGLN2 KAT7 PI3 UBE2J1 ZWILCH FAIM QRSL1 BUB1 ESRP1 TIPIN GNAQ KIF20A ARHGDIB MED21 CCK STEAP1 PRIM1 PRPF4 METTL18 IDI1
EIF1AY PRKCH OIP5 RSL1D1 MRPL36 VASH2 ZNF22 PRPS1 MCM2 PAQR3 PAK1 RASGRP1 BMAL2 MYCN RAD51 MPPED2 UBE2E1 CTNNAL1 B3GNT2 ABCC4 HMGB2 ATF4 LSM3 STMN1 PPAT
APOBEC3B LCP1 ZNF473 SLC1A3 CNIH3 IRX5 GATC EZH2 MPHOSPH6 SMC2 YME1L1 CCKBR NAP1L2 PEA15 IGFBP2 CLC CDK1 SMCO4 HILPDA FAM107A NDC1 DNAJB9 MAGOH CENPQ ZNF430
YKT6 BRIX1 TAF1A PAICS SAV1 MRS2 NCAPH ODC1 SPINK5 VSNL1 TMEM268 ABHD17B TSPAN6 NOLC1 CNTN1 GALNT12 FZD7 MYBL2 IARS1 ALG8 KIF18A KDM3A DUS4L PRRG4 MYBPC1
GLO1 RCAN1 GINS4 STIL SETMAR CAMP E2F8 RPP14 CDT1 TMEM38B GAP43 MAGOHB GPN3 CTSG FEM1C DBF4 SUMO3 AUNIP NUDT21 CST7 RACGAP1 SOX11 FGFR1 GEMIN2 EIF4E

Decreased expression (250):
CXCL14, CDKN1A, SPINK1, TGFBI, FBLN1, C3, KRT18, LGALS1, AMIGO2, TP53, DCN, PLA2G2A, GOLGA8H, GPX2, APOD, OLFM4, LXN, KYNU, KRT7, GREM1, ADIRF, PERP, GNG11, PTGIS, SESN1,
PDGFRA, MMP1, COL14A1, CCL2, PCOLCE, SERPINF1, TUBB6, KRT8, AREG, S100A4, TNFRSF10B, TIMM17B, SERPINA1, MVP, PLXNB2, ACADVL, TXLNA, ZCCHC24, PON2, ASPH, LAMB1, SIK1, KRT19, C1S, ASPN,
ADGRG6, SRPX, ABCA8, PDGFD, MAF, SVEP1, ACSL5, MXRA5, ROBO1, FABP4, FDXR, JCHAIN, RNF128, TM4SF1, MEIS1, CEACAM5, SPOCK1, SCPEP1, EEF1A2, TAX1BP3, AKR1C1, ARHGEF40, ABAT, AKR1C3, ZEB1,
CFD, ZBTB20, TBX3, REG1A, AGR2, CCNG1, NACC2, PLXNC1, C1R, CFB, IL32, CTSK, ADH1B, SFXN3, PDZK1IP1, MAP7, WDR13, SMAD3, MN1, MIR22HG, METRN, RAB40B, STUB1, ANXA4, ID1,
TP53I3, PMP22, SLC20A1, CYFIP2, SOX9, GAS1, VPS13C, AKR1C2, LDOC1, VCAN, WFDC1, PLPP2, TST, AKR1B10, TUBA1A, SPON2, SPATA20, SPP1, RPS27L, ADCY9, DDB2, IGF1, GOLGA8A, RTL8C, REV3L,
TAGLN, HSPB8, ALDH1A1, FILIP1L, CAMK2N1, DKK1, PLAGL1, COL16A1, LAMA5, GBP2, ITIH5, LGALS4, C1RL, FAM50A, COLEC12, TPPP3, NEDD9, AKAP12, SH3BP4, BICC1, COL5A2, ANGPTL4, SEMA3C, TNS3, ITGAV,
ORAI3, TRIM22, AHNAK2, FEZ1, MFAP4, NNMT, NOTCH1, ANXA5, WDR45, CTSB, MKNK1, GAPDH, PLXND1, GSTT1, SFRP4, NID1, MTMR11, DRAM1, AXL, CPS1, CEL, PRKCZ, PDGFRL, KRT23, DLK1,
DAB2, TOB1, HLA-DQA1, FBXO2, CCN2, FAS, MFAP5, CD163, FBN2, ATP9A, SPG7, NR2F1, ACKR3, ADAMTS1, ABCB1, NOTCH2, SIDT2, ANPEP, ATP5F1D, TCN1, LAMA2, MMP7, SDC4, FSTL3, PLIN2,
LGALS2, PIEZO1, RNASE1, BTBD3, MID1, GNA11, MICAL1, SLC2A6, SMPDL3A, DACH1, PIK3IP1, F13A1, MARCKSL1, MYH11, ALB, PLN, MS4A6A, RARRES2, CRISPLD2, GEM, CEP170, MMP11, FBLN2, TGFBR3, TMEM131,
LIMCH1, GAREM1, FZD2, NMNAT2, FBLN5, ZZEF1, ERBB2, AP3D1, ELAC2, DPYSL3, MOK, TNFRSF1A, LPAR6, ANGPTL2, MXD4, SLC26A2, PHLDA3, LOXL1, DNAJC12, AHR, UROD, TIMP1, PNMA1, SLCO4A1, SEMA5A
